CRCGN015_MCF10A_48H:H01
Homo sapiens, Harmonizome dataset Carcinogenome Chemical Perturbation Carcinogenicity Signatures

3,3'-dimethoxybenzidine.2hcl 101.47 um perturbation at 48 h in MCF10A (Carcinogenome)

Set type: small molecule perturbation
Association: gene-small molecule perturbation associations by differential expression of gene following small molecule perturbation
Measurement: gene expression by L1000 assay

Increased expression (180):
LAGE3, CCDC92, SLC37A4, WIF1, CCDC85B, SLC10A3, LRPAP1, H2BC21, GARS1, TRAPPC4, CIRBP, SPATA2L, CCNO, GOLT1A, POP7, GFOD1, EGR3, S100A4, SLC7A5, STUB1, GSTZ1, BSCL2, CRAT, DNASE1L1, RNF187,
MTHFD2, PRAF2, CHEK2, PFDN2, GRAMD4, CYB5R3, TRIM8, SLC3A2, SH3BP5, PPOX, HAT1, TOR3A, HMBS, DHRS7B, NUDT9, SLC50A1, WWC3, AGL, UBAC1, DDRGK1, TTC12, TUBG2, DYNC1I1, DNAJC4, BEST1,
SLC27A3, MAP1LC3B, WDR83OS, SRRD, GAMT, ASPA, SLC6A8, MKNK2, NME3, SIL1, GBA1, PAIP2B, CBY1, GLRX, POLR2J3, RHOQ, VTI1B, UBL4A, HMCES, COQ9, FXYD2, PGAP6, UFC1, EIF2B1, ZNF706,
SRFBP1, MMP24OS, ODR4, FIBP, SLC39A4, NCSTN, DAPL1, GSR, CERK, WASF1, HOXD1, MID1IP1, FUT8, ZNRD2, WDR41, HBA1, CIAPIN1, TMEM140, EPHX1, UBE2Q1, DUSP6, HECTD3, RIDA, RAB11FIP2, RAP2A,
PSMB8, SQSTM1, UBE4A, VPS11, IFITM1, AZIN1, DMTN, ELL3, FAM131A, ABCA8, APTX, HSPA1A, GLRX5, LMBRD1, CTSZ, CYBA, SST, ARL2, GNG3, TPBG, PDF, TTPAL, CRISPLD2, GPN2, SECTM1,
ASNS, ATP5IF1, KCTD5, CALCB, ORAI3, IGF2, EMC3, PLIN2, SNRNP35, LEMD3, SLC2A14, NME5, FBXW4, MXD4, SMPD2, LMTK1, LBHD1, ENTREP3, PGPEP1, B4GALT3, FICD, DEF8, IPO13, EMC9, CD52,
FAM50A, LYL1, RAB9A, OLFML3, ABHD14A, ADIRF, ATP2B1, RNF5, PEX19, DDX19B, CAAP1, GPAA1, LMO2, PTCD1, MLST8, IVNS1ABP, HLA-G, ZNF672, SERF2, CPEB1, ZNF692, CORT, JTB, PNOC, CWF19L1,
HBQ1, HOXC10, CHFR, ZRSR2, PFKM

Decreased expression (290):
PSMD10, TRAPPC3, ISOC1, DNAJC7, MAP7D1, GPATCH1, GFI1, TLR2, ZBTB35, WDR33, NSDHL, CREG1, GLOD4, CASP7, KIF20A, IL36G, VANGL1, ZMYM1, TVP23B, MSMO1, HJURP, CDK8, SPAG1, GTF2F2, LY75-CD302,
BMAL2, ASAP2, DMAC2, TTC27, PSMD1, ECT2, E2F6, TMEM109, STAB1, ACSL3, MIS12, BSPRY, SPC25, MYLK, RESF1, IGFBP4, HERC5, CRY1, ERCC6L, NCBP3, ATG4A, QTRT2, ZBTB32, CPAP, BRIX1,
EMILIN1, TWSG1, SH2B1, EDAR, PHF2, PUM2, MAD2L1, BATF3, ITK, SEC22A, LGALS9C, PHOSPHO2-KLHL23, CEACAM5, ARFGEF2, COG7, KIF18B, APBA1, TRH, SIGLEC1, MORF4L2, SLC4A1AP, FUS, PRMT1, ANKRD10, ZNF189,
ENO2, SYMPK, PSMC4, ADGRE1, NTAQ1, SORBS3, ZYX, ELF2, H2AJ, ACOD1, ZNF510, TSPAN4, PDIA6, CENPN, RRN3, AFF4, ACTN4, ZMYM4, DDX39B, MGA, EMP1, POLR1F, ZNF146, CXCL3, ATP1A4,
HTR2B, RNF19B, HERC6, CCNA2, RFX7, PI3, AGO4, GTF2H4, COL2A1, DNAJC5, HMGB2, CYFIP1, HNRNPUL1, CLPTM1, USP18, MRPL37, CDC25C, GPR171, ETV4, POPDC2, SLAMF1, SCHIP1, FCGBP, PRDM1, CCDC93,
RBMS1, LY6D, RAB23, RNF111, MTHFD2L, GOLGA6L9, HYAL2, GPN1, SMYD5, SULT2B1, MATR3, ASB7, CBLN1, SLC25A24, SF3A2, CD247, CDC23, FUT3, TDRD3, ZNF282, BCHE, SAP30L, WDCP, NMI, KLK10,
SNIP1, KRT76, OCLN, BEX3, GTF3C3, NOL8, TUBD1, MEAF6, ADPRM, WDR82, IFI44, RHOT1, FKTN, LOC128966601, SEPTIN6, NEK4, CALR, SETMAR, TUBGCP3, SECISBP2, NRN1, F2R, TGM1, PSPC1, AMACR,
WAS, SDAD1, SELE, SNRPA, TLE2, MARCO, LRRC31, ABCE1, RNF2, CRNKL1, COMMD3-BMI1, PPP1R13L, NECTIN2, ERCC2, DCAF17, ATAD2, TJP2, RASGRP1, PTOV1, BMAL1, HPRT1, EGLN2, TBC1D2B, CCDC47, NSD3,
KCNN2, TNIP1, SMC4, CCN2, LINS1, CDR2, CENPT, RAB27A, CDC50A, ACADM, IRF2, KRABD4, IL2RG, GALNT15, HACD3, SCAP, RWDD3, AGR2, TRPC4AP, HERC4, ZAP70, OBI1, NT5C2, MYBL2, GPSM3,
DES, CERS6, AVL9, PLA2G2A, PDLIM5, DOCK2, LAS1L, MYH3, TNNC1, BBS7, WDR4, MVD, CAVIN2, TOP2A, CASQ2, FAM216A, LRP5, CAPN10, ABCB8, LAX1, SLC1A3, FIRRM, MAP3K5, FBL, ZNF211,
OXCT1, SUB1, TGFB1I1, PDPN, KCNJ8, CCL18, CEP76, SMTN, FXYD3, GJD3, P2RY1, SKAP1, VPS54, GID4, EVA1B, EMSY, JMJD6, ARHGAP33, TSHR, S100P, MUC13, ISLR, ITGB8, ECPAS, KIF15,
SF3B4, PAXIP1, TFF1, SMNDC1, PLAUR, POLR3F, DNM2, ANP32A, PRELID3B, SLC9D1, IL2RA, GYS1, DPH5, TCEAL9, NRTN
